CPC002 HCC515 24H-dihydroergocristine mesylate-10.0
Homo sapiens, Enrichr library LINCS L1000 Chem Pert

Set type: genes differentially expressed after treatment with a drug or compound
Resource: https://clue.io/

Up-regulated or higher (40):
ANK2, EGFR, TNFRSF4, GABRR2, GZMK, CAPG, C2, HEG1, ARL4C, GAP43, BCL7A, ENDOU, FXYD5, CD84, ATF7IP, CAPNS1, GLRX, GNA15, HESX1, CBFB, MSRA, FN1, CAPRIN1, CUL5, ABCA1,
GCAT, GRTP1, AQP8, B3GALT1, GLP1R, CPNE3, AMZ2, IKBKB, CENPM, BABAM2, BLOC1S1, BLNK, USP14, DYNLL1, AURKA

Down-regulated or lower (61):
- BRD3OS (BRD3 opposite strand)
- CNOT3 (CCR4-NOT transcription complex subunit 3)
- HUNK (hormonally up-regulated Neu-associated kinase)
- BICD1 (BICD cargo adaptor 1)
- HNRNPR (heterogeneous nuclear ribonucleoprotein R)
- ITGB3BP (integrin subunit beta 3 binding protein)
- ODAD2 (outer dynein arm docking complex subunit 2)
- IGFBP1 (insulin like growth factor binding protein 1)
- NR2F6 (nuclear receptor subfamily 2 group F member 6)
- PMPCA (peptidase, mitochondrial processing subunit alpha)
- MEAK7 (MTOR associated protein MEAK7)
- GINS3 (GINS complex subunit 3)
- CNOT8 (CCR4-NOT transcription complex subunit 8)
- KDM6A (lysine demethylase 6A)
- RELB (RELB proto-oncogene, NF-kB subunit)
- IGFBP2 (insulin like growth factor binding protein 2)
- PPFIBP2 (PPFIB scaffold protein 2)
- NFKBIE (NFKB inhibitor epsilon)
- CDC14A (cell division cycle 14A)
- KRT5 (keratin 5)
- RARB (retinoic acid receptor beta)
- SHTN1 (shootin 1)
- ITSN1 (intersectin 1)
- DPT (dermatopontin)
- COPS7B (COP9 signalosome subunit 7B)
- TCF12 (transcription factor 12)
- MARS1 (methionyl-tRNA synthetase 1)
- IL22RA1 (interleukin 22 receptor subunit alpha 1)
- CPSF4 (cleavage and polyadenylation specific factor 4)
- EPS8 (EGFR pathway substrate 8, signaling adaptor)
- PDIA6 (protein disulfide isomerase family A member 6)
- JAG2 (jagged canonical Notch ligand 2)
- PMP22 (peripheral myelin protein 22)
- MPP3 (MAGUK p55 scaffold protein 3)
- ST3GAL6 (ST3 beta-galactoside alpha-2,3-sialyltransferase 6)
- CXCR4 (C-X-C motif chemokine receptor 4)
- IQSEC3 (IQ motif and Sec7 domain ArfGEF 3)
- TG (thyroglobulin)
- HUS1 (HUS1 checkpoint clamp component)
- IFI44L (interferon induced protein 44 like)
- PCNA (proliferating cell nuclear antigen)
- HMOX1 (heme oxygenase 1)
- PPIA (peptidylprolyl isomerase A)
- NENF (neudesin neurotrophic factor)
- ADARB1 (adenosine deaminase RNA specific B1)
- DCAF11 (DDB1 and CUL4 associated factor 11)
- NPAS2 (neuronal PAS domain protein 2)
- NCAPD2 (non-SMC condensin I complex subunit D2)
- EZH2 (enhancer of zeste 2 polycomb repressive complex 2 subunit)
- DECR2 (2,4-dienoyl-CoA reductase 2)
- NPBWR2 (neuropeptides B and W receptor 2)
- ITGB3 (integrin subunit beta 3)
- ETS1 (ETS proto-oncogene 1, transcription factor)
- IFFO1 (intermediate filament family orphan 1)
- NAV2 (neuron navigator 2)
- NR4A3 (nuclear receptor subfamily 4 group A member 3)
- PNLIPRP2 (pancreatic lipase related protein 2 (gene/pseudogene))
- GABPB1 (GA binding protein transcription factor subunit beta 1)
- KLHL26 (kelch like family member 26)
- TANC2 (tetratricopeptide repeat, ankyrin repeat and coiled-coil containing 2)
- TBC1D1 (TBC1 domain family member 1)
